# Mapping Allelome Tissue-Specific Allelic GSE75957 11

Organism: Mus musculus
Source: Enrichr library RNAseq Automatic GEO Signatures Mouse
Set type: genes differentially expressed between conditions of a GEO RNA-seq study

Up-regulated or higher (250):
1600014C10Rik, Abat, Abcc2, Abcc3, Abcd3, Acaa2, Acad11, Acadvl, Acox1, Acsl1, Acsl5, Acsm3, Acsm5, Adh1, Adh5, Adipor2, Adk, Adtrp, Agmo, Ahcy, Ahsg, Ak3, Akr1c14, Alb, Aldh2,
Aldh3a2, Aldh6a1, Aldh7a1, Aldob, Ambp, Apoa2, Apob, Apoc1, Apoc4, Apoe, Apom, Arg1, Asl, Aspg, Ass1, B2m, Bnip3, C130074G19Rik, C1ra, C1s1, C3, C4b, Cat, Ccdc107, Cd1d1,
Cd302, Cd81, Cdh2, Cdo1, Cfb, Chchd10, Chuk, Clec2d, Clu, Col18a1, Cp, Cps1, Creb5, Crot, Scp2, Ctsh, Cyb5a, Cyp27a1, Cyp2a4, Cyp2d22, Dcaf11, Ddi2, Ddt, Dennd5b, Dgat2,
Dhcr24, Dhdh, Dhtkd1, Dmgdh, Dpp4, Ebp, Echs1, Enpep, Erap1, Etfdh, Etnk2, F2, F5, Fads1, Fah, Fcgrt, Fga, Fgb, Fggy, Fmo1, Fmo5, Ftcd, Gc, Gbe1, Gcdh,
Gch1, Gclc, Ghr, Gk, Gls2, Glud1, Glul, Gm44578, Got1, Gpam, Gphn, Gpld1, Gpt2, Gpx1, Gstk1, Gstm1, Gstz1, Gulo, H2-Q10, Haao, Hacl1, Hal, Herpud1, Hmgcs2, Hnf4a,
Hpx, Hs3st3b1, Hsd11b1, Hsd3b7, Idh1, Igfbp4, Inhca, Iqgap2, Itih2, Itih4, Itpr1, Khk, Kng1, Kng2, Kyat1, Kyat3, Kynu, Lactb2, Lcat, Lgr4, Lipa, Lpin1, Mal2, Gckr, MARC2,
Mbnl1, Mdh1, Mgst1, Mia2, Mmut, Mocs2, Mpc1, Msra, mt-Co1, mt-Co3, Mtarc1, Mthfd1, Mtrnr2l7, Mttp, Mup17, Mup2, Nadk2, Ndrg2, Nfib, Nipsnap1, Nit2, Nnt, Nr1d2, Nr1h3, Nr5a2,
Nudt7, Oat, Oplah, Os9, Osbpl1a, Otc, Pank1, Pcmtd1, Pcyt2, Pecr, Pemt, Pgrmc1, Phyh, Pid1, Pm20d1, Ppa1, Ppm1k, Prdx1, Prdx6, Prlr, Proc, Prox1, Psen2, Pten, Ptprd,
Pygl, Reln, Retsat, Rida, Rnase4, Rnf130, Sc5d, Scd1, Sdc2, Sdc4, Sdr42e1, Sec14l2, Selenop, Sephs2, Serpina10, Serpina1b, Serpina3n, Serpinc1, Serpind1, Serping1, Shmt1, Slc1a2, Slc25a13, Slc25a15, Slc27a2,
Slc2a9, Slc38a3, Slc6a13, Slc7a2, Slco1b2, Slco2b1, Sod2, Sord, Sqor, Stab2, Stard10, Sult3a1, Suox, Tdo2, Timd2, Tmprss6, Trf, Trim24, Tst, Ttpa, Ttr, Uroc1, Vtn, Vwa8, Zbtb20

Down-regulated or lower (250):
Actr3, Plekhm1, Vcl, Uba6, Tns3, Pdlim1, Klhl13, Gsn, Adam10, Tpm4, Lamc1, Map4, Slc38a6, Ripor1, Maged1, Git2, Atp6v1b2, Arhgef6, Ywhaz, Rnd2, Nabp1, Zwint, Gnb2, Ywhae, Eps8l2,
Etl4, Ezr, F2r, Atp1b3, Rbbp7, Csrp1, Ctdspl, Podxl, Ctnna1, Pip4k2c, Polr2a, Src, Zfand2a, Shisa5, Phf8, Srrm1, Gm8797, Tpcn1, Afap1l2, Septin8, Slc4a2, Col4a2, Mbnl3, Pcbp1, Lims1,
Plekha6, Smtn, Wwtr1, Slc3a2, Serpine2, Lamb1, Rad21, Sparc, Dsp, Nucleolin, Anapc2, Nid2, Inf2, Ero1a, Ube2z, Ywhab, Ddb1, Cdc73, Ube2h, Adgrf5, Rap1b, Slf2, Cul7, AI661453, Ehd1,
Marcksl1, Flnb, Lzts2, Ralbp1, Maged2, Plekha7, Otud5, Pxn, Tmsb4x, Gnai2, Fkbp1a, Psap, Lgals3, Septin9, Lgals1, Cd9, Amot, Mta3, Mef2d, Rac1, Thbd, Hnrnph1, Ube2o, Noct, Wdr1,
Actn4, Ets2, Jade3, Rapgef1, Lepr, Serpinh1, Arhgap1, Glmp, Dlgap4, Klf6, Phlpp2, Ankrd13a, Ywhah, Tnrc18, Esam, Capzb, Lamb2, Tuba1a, Tgm2, Peg10, Rnf44, Tmod3, Peg3, Itga6, Tuba1b,
Rlim, Trim41, Pabpc1, Gm2a, Dnmt3a, Eif1, Epas1, Tbrg1, Gpc1, Rhoc, Gm13340, Prkci, Fbxl19, Tgfbr3, Dot1l, Sin3b, Supt5, Myo1c, Rybp, Btg2, Arhgdia, Slc25a4, Pkm, Rhob, Cdh5,
Col4a1, Ahnak, Pip5k1a, Tagln2, Parp4, Ppp2r3a, Myl12a, Clip2, Mapre1, Zxdc, Nid1, Kat7, Septin11, Slc13a4, Tinagl1, Rbms1, Arhgap10, Rpl10, Zbtb10, Arf2, N4bp2, Hic2, Trrap, Krt7, Lgalsl,
Spen, Slc45a4, Anxa4, Vat1, Grb10, Arhgef1, Vasp, Kazn, Zfp568, Stard8, Adgrg6, Csnk1d, Ywhag, Myh10, Helz, Dysf, Tdrp, Map4k4, Slc2a1, Srrm2, Jup, Niban2, Lasp1, Arhgap31, Grb2,
Iqgap1, Cul4b, Piezo1, Krt8, Adcy7, Dsc2, Arpc2, Cttn, Atxn10, Anp32b, Uaca, Luzp1, Hbb-bt, Lama1, Rbms2, Gnb1, Arpc1b, Tmem123, Afap1, Anxa5, Krt18, Cmtm4, Atp11a, Akt1, Cfl1,
App, Ubap2, Las1l, Hspg2, Pakap, Tpm1, Csnk1e, Myadm, Mest, Anxa2, Bbx, Obsl1, Slc38a1, Mapre2, Mtmr4, Tacc2, Sema4d, Poldip3, Myh9, Lama5, Baz2a, Itga5, Maoa, Pea15a, Ttc7b

Study: GSE75957
